Organism: Mus musculus
Source: Enrichr library Drug Perturbations from GEO
Set type: genes differentially expressed after treatment with a drug or compound
Resource: http://www.ncbi.nlm.nih.gov/geo/

Up-regulated or higher (358):
Sparcl1, Rabac1, Lama4, Gsn, Map3k6, Tradd, Atox1, Socs2, Cox7a2, Adm, Scd2, Ndufb5, Dnaaf10, Mfge8, Lrg1, Xdh, LOC67527, Zfand6, Spsb1, Mcl1, Rsrp1, Ccn2, Lpp, Marcks, Pdpn,
Ppic, Epb41, Ddb1, Ndfip1, Prnp, Rnf145, Il6ra, Sema7a, B4galt1, Dpt, Col4a1, Pnrc2, Krt7, Mtch2, Dpep1, Idh2, Rpl13, Bex4, Sypl1, Lpl, Gadd45b, Mrfap1, Ces1d, Ager, Cldn3,
Gstk1, F2r, Gnai3, Mt1, Ypel3, Ptp4a1, Atp6v0b, Rgcc, Nedd4l, Otulinl, Lcn2, Pttg1ip, Stt3b, Cnn3, Gm7334, Prdx6, Pla2g12a, Tef, Cebpa, Adipor2, Hbb-b2, Kif22, Pnpla2, Eci2, Cdkn1c,
Bpnt2, Tcn2, Echs1, Col4a2, Il11ra3, Alcam, Ccng2, Txnip, Slc3a2, Sgk1, Tmod3, Fst, Aldh2, Nnt, Klf6, Nek7, Itm2b, Mgp, Glul, Hspa8, Kcnk1, Man2a1, Cyb5a, Dipk2a, Egln2,
Lpin1, Dazap2, Mef2d, Tmem38b, Rgs2, Lamc2, Csrp2, Stmp1, Gm3724, Gm9292, Lats2, Pxk, Lmo7, Gm7367, Hsd11b1, Zbtb16, Hsp90b1, Dusp1, Wdr81, Ralbp1, Igfbp3, Cdc20, Atp6v1a, Dap, F3,
Rdx, Hint1, Slc15a2, S100a6, Pkm, Arf1, Ctsh, Fkbp8, H6pd, Laptm4a, Tmem37, Myl12b, Eif4a2, Cd47, Anxa8, Fth1, Rps2, Itpk1, Rab5c, Arfgap2, Eln, Lamp1, Dstn, Gabarapl1, Rin2,
Bnip3, Fasn, Morf4l1, Anxa5, Smc4, Cd200, Maf1, Ahcyl1, Rbx1, Anxa2, Serinc3, Hif1a, Mbnl1, Snrk, Sesn1, Gm10845, Serpina3n, Hsd17b11, Kank3, Vbp1, Fkbp5, Pdk4, Klf13, Map1lc3b, Sumo1,
Arl2bp, Txn1, Atp6v1g1, Tnfrsf21, Tinagl1, Cxxc1, Rhob, Adrb2, Cebpd, Fos, Pls3, Tcf21, Nfkbia, Ddit4, Atp5mj, Gadd45g, G0s2, Epn2, Snta1, Tns2, Rnf11, App, Mxd4, Cdo1, Kctd10,
Clk1, Slc10a6, Stx5a, Cd24a, Anxa1, Thbs1, Tspo, Hpgd, Alas1, Calm2, Zc3h3, Slc34a2, Selenbp1, Ctsd, Sprr1b, Sat1, Myh14, Ubl3, Unc50, Cd93, Errfi1, Sptbn1, AI506816, Ndufs5, Prdx6b,
Atp6v1b2, Vapa, Psmc6, Gsk3a, Acot1, Plp2, Tpp1, Cstb, Timp3, Cdkn1a, Foxo3, Aqp1, Pabpc1, Napsa, Hpcal1, Rnf167, Pip4k2c, Lims1, Gpr12, Llgl2, Cav1, Bcl2l1, Ppl, Cyp4b1, Tax1bp1,
Clic4, Hmgn1, Gas1, Ssr3, Krt19, Nt5dc2, Peg3, Fmo1, H2az2, Fdx1, Lox, Tmem165, Rbbp7, Gng5, LOC674800, Gstm1, Elovl5, Ppp6r3, Tsc22d1, Copb2, Inpp5a, Igf2bp2, Aldh1a1, Acaa2, Saraf,
Cavin2, Rpl22l1, Tmed7, Skic8, Tceal9, Isca1, S100a10, H2ac6, Marchf6, Postn, Sdhb, Vamp8, Lyve1, Npc2, Limch1, Pim3, Ndufa7, Vmp1, Pmp22, Cd9, Ramp2, Ybx3, Jtb, Dnaja1, Clca1,
Tent5c, Rnf181, Dock9, Septin7, Jun, Cyth3, Emp1, Rbpms, Ctsl, Klf9, Bnip3l, Rnf141, Capza2, Hbb-b1, Ybx1, Gpx3, Hopx, Uba2, Uqcrb, Retreg1, Sftpb, Herpud1, Ankrd13a, Klf4, Ccnb2,
Ywhag, Igfbp6, H1f0, Ppp1r21, Hp, Ppp3r1, Eif2s3x, Top1, Tango2, Ets2, Per1, Alas2, Gas6, Uchl1, Ly6a, Cox6a1, Ly6c1, Anxa3, Gm4983, Nav2, Lamp2, Tspan7, Cog6, Rap1gap, Akirin2,
Eif1, Cytip, Mt2, Plat, Dctn3, Cript, Psma6, Slc31a1

Down-regulated or lower (242):
Acta1, Acta2, Actb, Actc1, Actg1, Actg2, Adh1, Akap12, Akr1a1, Akt1, Anapc5, Angptl2, Anxa6, Arhgdia, Arhgdib, Atp1b3, Atp5po, Atp6v0c, Atp6v0e2, B2m, Brk1, Ca2, Calm1, Ccl21a, Ccnd2,
Ccnd3, Cd34, Cd52, Cd63, Cd74, Cd81, Cdk2ap1, Chchd10, Chi3l1, Chtf8, Ckb, Cldn5, Cnn2, Col1a1, Col1a2, Col5a2, Cops6, Coro1c, Creb3l1, Csrp1, Ctbp1, Cxcl12, Dcn, Ddah2, Ddx39b,
Dynll1, Eef1a1, Eef2, Eif3k, Emp3, Eng, Enpep, Erdr1x, Ewsr1, Fbln2, Fbn1, Fhl1, Fkbp1a, Fscn1, Ftl1-ps2, Gapdh, Gga2, Gimap4, Gja4, Gm11353, Gm15772, Gm6570, Gnai2, Gnb2, Gsto1,
Gstp1, H19, H2-Aa, H2-D1, H2-K2, H2-Q7, H2az1, Hba-a1, Hmgb3, Hnrnpd, Hsp90ab1, Ifitm3, Igf2, Igkc, Igkj1, Igsf10, Irx3, Islr, Isoc1, Itpkb, Jund, Jup, Kansl2, Kdr, Krt4,
Krt6a, Ldb2, Ldha, Lgals1, Lpcat1, Lsp1, Lst1, Ltbp4, Lyz2, Macf1, Maged1, Maged2, Marcksl1, Marveld1, Mbd3, Mcam, Mcm3, Mcm5, Meox2, Mest, Mfap2, Mid1ip1, Mogs, Mrpl23, Mrpl52,
Msn, Muc1, Myh9, Myl7, Mylk, Nedd4, Nelfe, Nes, Nfib, Nfix, Nop53, Notch3, Ear2, Nrep, Nucleolin, Nudt3, Nutf2, Papss1, Pcdhga10, Pcna, Pcolce, Pdgfa, Pdlim3, Phlda1, Phlda3,
Plac8, Plac9, Plec, Plk2, Plxnd1, Polr2m, Ppdpf, Ppia, Ppp1r14b, Ppp2r1a, Prmt1, Psca, Ptma, Ptms, Ptov1, Ptp4a3, Ptprs, Rack1, Ralb, Ran, Rarres2, Rbp1, Rcan1, Rela, Rflnb,
Rnaset2a, Rpl10, Rpl18, Rpl19, Rpl21, Rpl23a, Rpl27a, Rpl28, Rpl3, Rpl37, Rpl7a, Rplp0, Rps10, Rps11, Rps18-ps6, Rps23, Rps27rt, Rps28, Rps3a1, S100a11, Scd1, Scgb1a1, Septin4, Serpinh1, Sf3a2,
Slc25a39, Snrp1c-ps2, Sox18, Sox4, Sprr2a1, Sprr2b, Sprr2e, Sqle, Srsf2, St3gal4, St8sia2, Stk40, Tagln, Tagln2, Tgfb1i1, Tie1, Tkt, Tmem109, Tmem176a, Tmem176b, Tmsb10, Tnc, Tnni1, Tomm34, Lcp1,
Tpm1, Tpt1, Trim27, Trim28, Ttc3, Tuba1a, Tuba1b, Tuba1c, Tubb2a, Tubb3, Tubb5, Unc5c, Vars1, Vasp, Ywhaz, Zfp703, Znrd2

Set: dexamethasone DB01234 mouse GSE484 sample 2711
Study: GSE484
